Gene list: CPC012 A375 6H-BRD-A27640568-10.0
Species: Homo sapiens
Database: Enrichr library LINCS L1000 Chem Pert
Set type: genes differentially expressed after treatment with a drug or compound
Resource: https://clue.io/

Up-regulated or higher (177):
AASS ABCA4 ABLIM1 ACTG1 ACVR1 ADAM11 ADCY2 ADH5 AKR1B1 AKT1 ANXA4 AP2S1 APBA1 APC APC2 APOE APOO ARFGAP1 ARHGAP19 ARHGAP22 ARHGAP33 ARHGAP35 ARHGEF3 ARID1A ARIH1
ARL4A ASRGL1 ATG9A ATP11A ATP5F1D ATP6V0E1 AURKA B9D2 BAP1 BBX BIRC2 BMP10 BRAP C11orf71 C19orf53 C6orf62 CA4 CACNA1G CACNG4 CACNG5 CAMK2G CAPN10 CARMIL1 CASC3 CCDC144A
CCDC59 CCKBR CCL25 CCR9 CD300A CD44 CD55 CDC27 CDC40 CDC42EP1 CDKN2D CDV3 CEP57 CEP72 CEP76 CEP83 CETN1 CHD1L CHD8 CLDN15 CLEC4A COLGALT2 COPZ2 CPD CREB3L1
CTF1 CYP51A1 DCAF11 DCK DDB2 DDX52 DGCR11 DGCR6L DHRS12 DKK3 DNAH3 DPT EIF1AX EIF5B ELAVL2 ENC1 EPHA3 EPOR ERAL1 ERG FAIM FAM135A FANCI FBXL12 FCGR3B
FLJ42627 FOXG1 GABARAPL1 GADD45B GAPDH GHR GLP2R GNAI3 GNL2 GNL3L GPATCH1 GPR22 GRN GTF2H3 HCRT HDAC6 HEBP1 HEMK1 HGF HLF HLTF HNF4G HNRNPAB HNRNPL HOMER2
HSD17B11 HSPG2 IFT122 IGFBP1 ISYNA1 ITPR1 JPT2 KAT7 KHDRBS3 KIF5C LAP3 LIMCH1 MBNL2 MNAT1 MPC2 NKAPD1 NOSIP PAGR1 PAX4 PLCE1 PLS1 PNLIPRP2 PPIL2 PPM1G PPP1R17
PRCP PRY PTK2B RAP1GAP REX1BD RHOV RNASET2 RNH1 SASH3 SH3BP5 SIRT3 SLC14A2 SMNDC1 SMYD3 STIMATE TANK TCERG1 TCP11L1 TCTN3 TIMM8A TLCD3A UBE2C UBQLN2 UTP14A UTP25
WASHC3 ZC3H7B

Down-regulated or lower (62):
- CLEC1B (C-type lectin domain family 1 member B)
- AAGAB (alpha and gamma adaptin binding protein)
- PHGDH (phosphoglycerate dehydrogenase)
- KRAS (KRas proto-oncogene, GTPase)
- HROB (homologous recombination factor with OB-fold)
- PRKCI (protein kinase C iota)
- CHL1 (cell adhesion molecule L1 like)
- ATXN1 (ataxin 1)
- GFI1B (growth factor independent 1B transcriptional repressor)
- GPR25 (G protein-coupled receptor 25)
- ZNF821 (zinc finger protein 821)
- COPS8 (COP9 signalosome subunit 8)
- CHIC2 (cysteine rich hydrophobic domain 2)
- HSPH1 (heat shock protein family H (Hsp110) member 1)
- RPN1 (ribophorin I)
- ARHGDIB (Rho GDP dissociation inhibitor beta)
- STAT5B (signal transducer and activator of transcription 5B)
- GYG2 (glycogenin 2)
- AOX1 (aldehyde oxidase 1)
- KRT31 (keratin 31)
- TNFRSF4 (TNF receptor superfamily member 4)
- API5 (apoptosis inhibitor 5)
- GNA12 (G protein subunit alpha 12)
- HUNK (hormonally up-regulated Neu-associated kinase)
- ALDOA (aldolase, fructose-bisphosphate A)
- EGFR (epidermal growth factor receptor)
- RUVBL1 (RuvB like AAA ATPase 1)
- ULK2 (unc-51 like autophagy activating kinase 2)
- MTCL1 (microtubule crosslinking factor 1)
- GABRR2 (gamma-aminobutyric acid type A receptor subunit rho2)
- COPS7B (COP9 signalosome subunit 7B)
- ASB1 (ankyrin repeat and SOCS box containing 1)
- APPBP2 (amyloid beta precursor protein binding protein 2)
- TALDO1 (transaldolase 1)
- COX7A2 (cytochrome c oxidase subunit 7A2)
- H2AC8 (H2A clustered histone 8)
- GGA1 (golgi associated, gamma adaptin ear containing, ARF binding protein 1)
- ZNF586 (zinc finger protein 586)
- AMDHD2 (amidohydrolase domain containing 2)
- ISG20L2 (interferon stimulated exonuclease gene 20 like 2)
- ZNF862 (zinc finger protein 862)
- COX7B (cytochrome c oxidase subunit 7B)
- DAXX (death domain associated protein)
- ATP6V1D (ATPase H+ transporting V1 subunit D)
- ATP5MG (ATP synthase membrane subunit g)
- PRMT8 (protein arginine methyltransferase 8)
- OR10J1 (olfactory receptor family 10 subfamily J member 1)
- NPRL2 (NPR2 like, GATOR1 complex subunit)
- MELK (maternal embryonic leucine zipper kinase)
- IGF1R (insulin like growth factor 1 receptor)
- OXCT1 (3-oxoacid CoA-transferase 1)
- ALDH9A1 (aldehyde dehydrogenase 9 family member A1)
- ODR4 (odr-4 GPCR localization factor homolog)
- CASP10 (caspase 10)
- ELMO1 (engulfment and cell motility 1)
- CBFA2T2 (CBFA2/RUNX1 partner transcriptional co-repressor 2)
- CD86 (CD86 molecule)
- CNIH1 (cornichon family member 1)
- HGF (hepatocyte growth factor)
- CASP3 (caspase 3)
- ABI2 (abl interactor 2)
- HUS1 (HUS1 checkpoint clamp component)
